# CRCGN015_MCF10A_48H:N23

Organism: Homo sapiens
Source: Harmonizome dataset Carcinogenome Chemical Perturbation Carcinogenicity Signatures
Set type: small molecule perturbation
Association: gene-small molecule perturbation associations by differential expression of gene following small molecule perturbation
Measurement: gene expression by L1000 assay

phenylephrine 33.93 um perturbation at 48 h in MCF10A (Carcinogenome)

Increased expression (19):
DLK1, TIMM22, SIRT3, WDR7, DDX42, KLHL21, PECR, ATP6V1H, TRIM13, SRR, FBXL12, TLK2, SGSM2, RTN2, SOCS2, CAMK1, ETFB, NHLRC2, TSEN2

Decreased expression (15):
EIF5 FASTKD5 VIM VAT1 KCNJ15 TCN1 CLCN3 CALM1 NFIL3 WSB2 TRIM38 NIPSNAP1 CASC3 EGLN1 MFHAS1
